CDK8_knockdown_130_GSE30816
Homo sapiens, Harmonizome dataset GEO Signatures of Differentially Expressed Genes for Kinase Perturbations

Study: GSE30816
Link: http://www.ncbi.nlm.nih.gov/geo/query/acc.cgi?acc=GSE30816
Set type: kinase perturbation
Association: gene-kinase associations by differential expression of gene following perturbation of kinase
Measurement: gene expression by microarray

Increased expression (300):
C9orf40 TM2D1 WDR45 ANXA3 KRT8 BTG3 RCN1 BOLA3 OSGIN2 ANKLE2 LRRTM2 ANXA1 DOK2 INTS14 CMTR1 MGAT4B CTDNEP1 STX8 SPATS2L PLXNA4 FRMD8 MIEN1 GLIS2 BAHCC1 NAA15
SLC7A7 GAS2L3 CARHSP1 ACTA1 MTCH1 EIF2AK2 WDR1 RRAGD CREB3 MAN2A1 GBP2 AMOTL2 CD81 GPM6B PARVA RBMS1 TCEAL9 DHCR24 LEF1 LYSMD2 CCDC12 TSEN15 SIDT2 TNFRSF12A MYL12A
HOXC9 ADGRL2 PSME1 MAPK12 TSPAN6 CENPW PIP4P2 GBP3 BNIP3 WNT6 MEST TAX1BP3 CNTF VGLL3 PLXNB1 NT5C2 PHLDA1 FBXL7 TFIP11 APPBP2 DNLZ SELENOW LDAF1 WT1 FAM120A
RAB1B AGPAT4 TMEM80 SQLE MARCHF8 TPD52L2 SF3A1 OGFR VPS26C ABHD17C EFEMP1 SERTAD2 PLAGL1 STRAP DCPS FARP1 PPP4R3A EXT1 RPP25L TMEM183A POR ING5 TENT5B TYMP GADD45A
PLAUR RALA MYL6 SAP30L TM9SF3 DHDDS MAP7D1 SELENOH GNPAT FAM174A GRIK5 FAM174C PCYT2 SKAP2 SRPRB PBXIP1 CRLF2 EEF1AKMT1 RASSF1 ZC3H7B PGM1 OSBPL5 SPARC ZMYND8 CARNMT1
RGMA FMNL2 STARD10 TLNRD1 FZD7 TAS2R39 MAP1LC3B ZNF48 SLC35B4 GINS3 KRT18 NCEH1 EXOSC4 IFITM3 FKBP10 TAPBP TMEM50B COLEC12 ABHD4 TRAF2 CSNK1D UBC CSRP1 GPD2 BCL11A
MCRIP1 CIAO2A YARS2 TOB2 ZBTB35 MUC20 VPS36 ANKRD13B PRDX3 VWA5A TSLIG3A GBE1 SEPTIN4 PGRMC1 VEZF1 KBTBD2 BUB1 BICD2 SNX15 TMEM248 PPP3CA KPTN LSM6 CA3 PLOD3
MAL ATP9B FBH1 KCTD15 SYDE1 TMA7 PPP4R1 ZMPSTE24 BAIAP2 RBFOX2 RRM1 RWDD4 ERG28 PSMG3 SNTA1 CRLS1 TESK1 SLC39A6 MAPKAPK2 PUM2 MBNL2 SERF2 TXNRD1 USP25 CNN2
ISG20L2 DIS3L ARHGEF5 BPNT2 TFE3 GPT2 PDLIM7 VPS50 SRSF9 PARP9 SELENOK FNDC4 SLC38A1 RNF149 STIMATE-MUSTN1 E2F5 THBS3 PHLDB1 SOCS1 SGPL1 PLP2 ZDHHC3 TNFAIP1 NAA30 TRADD
CCNI C8orf33 TAGLN CST3 CHMP2B PITPNA UQCC2 ADM CBR3 SEC61G PHLDB2 MRAS PKD2 INO80C EXOC3L4 IPO13 GPRASP3 ELOC PAPSS1 MMP23B GID4 STK11 CDK13 SIL1 CXXC5
CNN3 LPAR6 FADD SLC16A3 SSBP3 TFRC COMMD3 SYNCRIP BABAM1 ASB6 EBP SFRP2 CCN4 PTPRF GMFB BAZ1A CCNY SUMO2 ARFGAP2 SPRYD7 TXNDC5 PRNP KIF5B ID2 HIF1A
VASN DUSP14 ARRDC1 HNRNPH1 NPDC1 GSTM3 RAB31 PPP2R5D PDS5B CSNK2A2 DIAPH3 NT5DC2 TPST2 KLF6 PPP1CB DPM1 IGFBP2 ARHGEF25 CPA4 LURAP1L TRIP6 ACTB LAMA5 LAPTM4A STT3B

Decreased expression (300):
MTFR2, YKT6, IFT38, BRAP, CFAP20DC, DBI, SMARCD3, DHX16, GLS2, KIF24, ZNF710, AGBL3, ALG14, DHX40, H4C16, BCL6B, CALML4, PLCD1, DYNC2I2, NIT1, PADI3, MIB2, ZPR1, SDHAF1, EXOC2,
ZFP41, MMUT, AAMP, NDUFB4, PNKD, HAX1, SUGP1, FBXO9, LDHB, PLA2G5, PSMG1, ATMIN, ACTR10, MRS2, MAD2L2, CSRP2, TOR1AIP2, TPX2, H2AC25, FDX1, TRAF3IP2, RNASEH2A, HASPIN, NASP, ZNF2,
TMEM218, WTIP, NDUFAF1, NDUFA10, MTMR3, PRKAA1, PGPEP1, SNAPC4, GPANK1, AKR7A2, H2AX, SETD4, WDR35, GCDH, CAMLG, ALKBH4, DYRK3, NOP9, PRSS36, SCNM1, ZNF688, NDRG2, TRUB1, CFAP68, PPIL1,
KDM1A, ITPKC, VCPKMT, EIF2B4, ALDH1L1, SEC23B, ZFAND2B, DCAF4, MTRF1, ZSWIM1, COG4, RBM17, MANBAL, ECHDC2, ATP5MC1, TUFM, MRPL38, TUBD1, DARS2, PPIL2, PPP1R35, WDR31, NTPCR, NOP14, CUL5,
DCTN5, CENPU, SCYL3, ARRDC4, MIPEP, BLNK, TXNL4B, SNRNP40, TIGD2, ZBTB3, CYB5R1, SPN, BUD13, PGAM2, RNF169, HEMK1, TKFC, KLF3, APBA3, CISD3, GINS4, GEMIN5, SIRT3, POLG2, YIF1A,
ATP5PO, LCMT1, IL12RB1, C6orf120, FLAD1, HSPBAP1, NSUN4, TMC6, MRPL22, PYCARD, CYB561A3, PKN1, DNAJC2, RAN, PIK3R4, DALRD3, ZNF566, POLR1C, PIK3CD, ZFPM1, EPRS1, NFS1, TEPSIN, C1QTNF12, AARSD1,
TOMM40L, CA13, SH3TC1, GLRX3, CSAD, TBCC, LENG1, PARG, CCDC181, HSD17B10, SUCLG1, RHEBL1, PNKP, CDKN3, DHRS13, ADPGK, BCKDHA, RPAP2, FH, SLC38A2, EAPP, DUS2, NSMCE1, HMCES, MCL1,
GTF2A2, KRI1, C8orf82, LSM10, TIMM44, RFC4, PPM1M, PHC1, RXRA, ENGASE, CCDC51, BDH2, NGRN, GLT8D1, NDUFS3, MTUS2, ATP9A, RNF31, SULF2, ATP23, KLF9, EIF3C, XPC, TACC3, PPP2R5A,
UNG, GRIPAP1, NPHP1, RPS9, FCSK, XRCC5, IRF8, RRP36, MRM3, ZGPAT, SNAP47, COPS4, MCM9, SHMT1, FKBPL, FAM228B, ACAA2, CCDC174, LAMTOR2, DUS3L, EIF5B, HDGFL2, EFHC1, WRAP73, MRPS14,
PACSIN3, CNOT10, GRHPR, PARS2, MAPK7, KLHDC4, KCTD18, CAPG, SMURF2, TIMM17B, CCDC61, ZBTB43, LTO1, RAD51, ELL, PNN, KCTD5, MRPL19, MRPL18, PRELID2, ZNF296, ARL13B, ZKSCAN5, EIF2D, TOR2A,
MAP4K1, ACOT8, EMP1, KLF4, NHP2, POLL, DAXX, TRIB3, COPS6, CD1D, TRAPPC1, GFUS, MTIF2, RPAP3, NUCLEOLIN, NAT9, BYSL, NDUFV3, KIF3A, RMND5B, B4GALNT4, PGS1, HSD17B8, EEFSEC, PEX11A,
MORN4, NMT1, SIRT4, OXSM, GLYCTK, PFDN6, WFDC1, C1orf116, SIPA1L2, KXD1, GTPBP4, KIZ, PROS1, PDCD2L, P2RY6, MOCS2, GMFG, GPATCH2, PAK4, PRKACA, CDK11A, SLC30A6, WASHC1, RAB40C, TMCO6
